# GPR151 knockdown 96h HCC515

Organism: Homo sapiens
Source: Enrichr library L1000 Kinase and GPCR Perturbations
Set type: genes differentially expressed after knockdown, knockout, mutation or overexpression of the named gene
Resource: https://clue.io/

Up-regulated or higher (300):
ACE, ACRV1, ADAM10, ADAM22, ADAMTS9, AKAP4, AKIP1, ALG12, ANKRD10, ANKRD34C, AOAH, APOB, ARL6IP1, ARSL, ASNSD1, ATG7, ATP5F1A, ATP6AP1, ATP6AP2, AURKA, AXIN1, AZGP1P1, B4GALNT1, BAZ2B, BCHE,
BCL2, BCL7C, BMP1, BTK, C11ORF48, C11orf58, C13ORF41, C9ORF38, CACNA1S, CACNB1, CAD, CAMKK2, CCDC121, CCDC15, CCDC7, CCNA1, CCT6A, CD101, CD4, CDH10, CDK10, CDK20, CEP295, CFAP44, CHAC1,
CHIA, CHRNA6, CKLF, CLCN4, CLEC4E, CLN3, CLPP, CNTLN, CNTNAP3B, COL8A1, COPZ1, CPSF1, CRISPLD2, CSPG4, CTSH, CTTN, CXCL11, CYP51A1, DCAF17, DDX52, DGKZ, DIAPH2-AS1, DLAT, DLC1, DLG3,
DNAJB2, DYM, DYRK1A, EEF1A1, EIF1, ELOA2, ENGASE, EOLA1, ERCC6L, ERG28, ETNK2, EXTL3, EYA3, FAIM2, FDPS, FGFBP1, FN3K, FOXB1, FOXE3, FRAS1, FRY, GALR1, GATA2, GCM2, GNA11,
GPLD1, GPR132, GTPBP10, GTSE1, GUK1, GZMB, H1-10, HLA-F-AS1, HMGCR, HMGN1, HNRNPUL1, HOXC13, HRH4, HS2ST1, HSPB1, HYAL2, IFNA16, IGLL3P, IL18R1, IPO7, ITGA2B, ITPR2, KCNA5, KHDRBS1, KIAA0087,
KIF14, KIF25-AS1, KLRA1P, KMO, KRT19P2, KRTAP4-7, LCOR, LEF1, LGI2, LILRA1, LINC00588, LINC01565, LMTK1, LOC100134713, LOC644450, MC3R, MEAF6, MED18, MEX3D, MFAP1, MOGS, MORF4L1, MORF4L2, MRPL33, MSX2,
MTAP, MTNR1A, MVD, MYCNOS, MYO7B, NDUFS7, NEB, NEK2, NF1, NIPSNAP2, NOL4, NPHP1, NPHS2, NPY6RP, NRF1, OCLM, OGG1, ONECUT1, OR12D2, OR3A2, P4HB, PABPN1, PARM1, PCDHA2, PDE3B,
PDGFB, PIK3R3, PIP4K2B, PKDREJ, PKNOX2, PLA2R1, PLSCR4, PMCH, PNN, POGLUT2, POLR2A, POLR2B, POP5, POT1, PPARA, PPARD, PPIA, PPIP5K1, PRCC, PROC, PRRC2B, PTPN22, PTPRB, PTPRJ, PTTG2,
PURG, QTRT1, RAB11FIP5, RALGAPA1, RARS2, RBM12, RDH8, RGS3, RNF40, RPL19, RPL41, RPL7, RPLP0, RPRM, RPS14, RPS28, RPS6KA4, RPSA, RRBP1, RTEL1, RWDD2A, RXRA, RXRB, SAMD14, SCARB2,
SDC2, SEC22A, SELENOF, SGCB, SH2D3C, SHMT2, SIGLEC9, SKP1, SLC1A7, SLC25A13, SLC25A22, SLC25A30, SLC25A31, SLC34A2, SLC7A1, SLIT1, SLTM, SMAD4, SMCP, SMIM8, SNX3, SPI1, SQLE, ST8SIA3, ST8SIA5,
STRA13, STX2, SULT1C2, SYMPK, SYT5, TACC1, TAF15, TAF5L, TAS2R14, TCF4, TEX13A, TGFB2, THTPA, TLN1, TMEM214, TMEM94, TMUB2, TNFSF18, TNNI2, TOP2B, TRGV5, TRIB2, TRIM3, TRIM52, TRMT2B,
TRPC1, TSC22D3, TSPAN9, TUBGCP3, TXNRD1, U2SURP, UBXN8, UFD1, UNC93A, USP29, VPS13C, VWF, WAS, WDHD1, WDR45B, WRNIP1, XYLB, ZFP69B, ZIC1, ZKSCAN5, ZNF157, ZNF232, ZNF34, ZNF480, ZNF576

Down-regulated or lower (300):
NR2F6, PACC1, PCIF1, GPR137, WTAP, HNF4G, FHL2, OR10C1, RANBP10, ANKRD53, SEMA4G, SIRT4, ABI2, BAD, CCAR2, TLX2, FAM215A, IPPK, LENEP, DUSP21, SARDH, MPL, POP1, KRT31, HOXB8,
CROCC, DNAH7, SEC14L4, TSSK1B, COX7A2, OBSCN, PASK, HTR7, TUFM, FANCC, BRF2, CACNA1F, PHKG1, KRT37, BEST1, TULP1, SNTB2, LDB3, FSCN3, KCTD5, GRK1, THAP3, PMAIP1, NRG1, UTP25,
CFAP298, DNAAF8, ARID3A, SLC52A1, TMEM238L, LILRP2, PLA2G3, PDE11A, H1-6, GLRA2, TSGA10, GTF3C3, HSPB8, IL17A, BMPR1A, RBFA, RBMS2, PHLDA2, H2BC3, HDGF, PCSK1N, ETV3, RPS6KA2, ZMYND10, ZCWPW1,
NTN1, LPCAT4, ITGB6, SIRT5, NPY4R, DUSP6, ST20, GABRG2, SLC22A1, OTOF, SLC49A3, KIFBP, TTI2, GSTCD, CDK9, MYH15, OXT, GMPS, SAXO6, RBP3, ATP5MC1, GEMIN8, EPB41L5, TTLL1, CHRNA3,
ABTB2, RXFP3, OPRL1, MUSK, POU3F4, DIAPH2, MAP2K1, MS4A2, PDE4C, ABHD8, METTL5, TRAK2, TSSK2, NPAP1, FOXL1, UBC, PER3, SEPHS1, NIPAL3, FAABTP, AUNIP, CYBRD1, KDM1A, CA5A, NFKB2,
HS6ST1, ODF1, NGF, FCN2, ABCC6, DNAJC16, H6PD, FKBP1B, DYNC2H1, DALRD3, PATZ1, CCL24, PHACTR4, TFDP3, TPR, PHF3, ACOT11, WNT1, INPP5B, ZNF79, TEX10, SAGE1, MSR1, USP2, GFRA3,
SRY, AKIRIN2-AS1, NRAS, AANAT, NSUN7, KCNJ10, GTPBP1, DLEC1, POU4F3, PPFIBP2, HYDIN, IER3, CEMIP2, CACNA1E, RIPK2, RNF13, RPS4X, H2AC25, SCAMP3, FBXO24, SHANK1, RPL28, PTK6, ESRRB, H2AZ2,
SLC5A5, HLA-DOA, FZD9, LIMK2, TTF1, ZNF778, IGHA1, OR2F1, NHLH2, TDRD12, BMP8A, SPA17, DNAJB14, PRKCD, STX1A, MARK3, PPP3CA, MBL1P, RASSF8, PEX7, ANTXR1, YPEL1, COG7, CC2D1A, PSPN,
CLK3, CA14, ARL4C, ABCC9, NPBWR2, PRDM5, RPL13A, SH3GL2, IQSEC3, RPL3L, TRAIP, ZMPSTE24, TUBA4B, MEAK7, RFX3, HHLA2, GATA1, TCEAL9, RAD17, INTS14, TK2, ATP5F1C, PHAF1, SLC7A8, BCKDHB,
HSPA1L, PELO, PCCA, SRC, LRRC41, SHH, PIAS4, TACR3, HCRT, SLC25A38, MTA2, NECTIN1, ZNF467, APC2, PPP1R3D, RND3, DTNB, URB1, C22orf31, INPP5D, MTSS2, DSCAM, SAMD4A, NPIPB3, PRPF18,
CNNM1, NUBP2, PLOD2, RASL10A, SUCLG2, CATSPERG, TACR1, H2BC6, H2BC4, PGAM1, CAMK2G, EIPR1, ZC4H2, GHSR, ZNF611, ZNF3, PSMB2, TTLL5, ATRNL1, SYDE1, RHOF, BRD3OS, PLLP, ACSM5, KIR3DX1,
KMT2D, DNAJB12, MIOS, SPAG11A, HTR4, EIF3K, CDR2, UTP11, PPIEL, NUDT18, DOT1L, ZDHHC13, NEUROG2, SPMAP2, PCDHA5, HS3ST3B1, GRIK4, ELAC2, AQP3, ACP2, EDAR, INTS7, CKAP5, GCC1, EPB41L1
